Organism: Homo sapiens
Source: Harmonizome dataset LINCS L1000 CMAP Chemical Perturbation Consensus Signatures
Set type: small molecule perturbation
Association: gene-small molecule associations by differential expression of gene following small molecule perturbation
Measurement: gene expression by L1000 assay

Increased expression (204):
FOXM1, NUMA1, LRRC31, TKFC, ZNF580, G6PC3, CBX5, FANCG, PRKCSH, RBM42, REPIN1, ACADVL, ANAPC2, GSE1, FASTK, CENPT, POLDIP3, TAF6, CDK10, TAB1, DALRD3, NPRL3, CCHCR1, MAN1B1, AAAS,
CDC25B, TLE5, GLG1, CNNM3, HAUS5, USP21, NONO, DUS2, TBCD, NSUN5, PIMREG, SNRPA, RHOT2, RAB26, GPKOW, SUGP1, CTDNEP1, TCIRG1, MFN2, SLC35E2B, PLXNB2, OTUB1, FLOT2, SPG7, WRAP53,
PRPF8, AP2M1, MOGS, RNF187, PCSK7, TROAP, MED16, NDUFS2, COPZ1, VPS51, ACTR1B, CBS, DLG3, ACTMAP, EHMT2, CLASP1, REX1BD, PSRC1, HARS2, E4F1, SF3A2, H1-10, LONP1, THAP7, VPS39,
PIGV, VAC14, GSTK1, TAFAZZIN, TMCO6, HGS, LDLRAP1, GOLGA1, DGCR8, P2RX7, ZBTB48, SGSH, SH2B1, MCRS1, DDX23, LZTR1, ZNF205-AS1, UBTF, SART1, FSHR, ZBTB17, PYCR1, SMARCB1, ZNF214, KRTAP5-9,
MINK1, MZF1, TSC2, MAGIX, SPHK2, MED15, RBFOX2, ARL6IP4, UQCRC1, TOR3A, FBXL15, TUBGCP2, ADAMTS20, DDX17, KRT32, PTPN4, DDB2, WDR13, HIGD2A, ESPL1, RTL8A, SUOX, PAX6, ILF3, FBXO4,
SUPT16H, CYBC1, APEX2, RUSF1, PIAS4, PCDHA2, PRSS16, CAPNS1, DNAJC11, SPSB3, B3GALT4, BRD3OS, GTSE1, MPST, TMED1, PA2G4, PRR13, COL1A2, POLR2E, TOP3B, PRR14L, TBCB, IFNA5, FZD2, RNF40,
SLC25A10, PRC1, DCTN2, OBSL1, ZNF507, MNX1, TMEM214, PIDD1, NSUN7, C22orf46P, TIMELESS, GUCY2F, EIF4G1, NRXN3, PNPLA6, TMEM147-AS1, GPS1, ZIC3, MMP15, MEPCE, CDCA8, INTS5, INA, UBXN6, TCF25,
FAHD2A, KRTAP9-9, KDM1A, ARHGEF10L, C2, PPIL2, ASIC1, IKZF2, ESYT1, TTLL1, SPATA20, TMBIM6, VOPP1, ZNF702P, FAM169A, GDF11, NPLOC4, PSMB6, CCDC22, GNG13, SH2D2A, INTS1, NEUROD1, ASCL2, GABRA6,
NEK2, KIF4A, TYK2, GSDMB

Decreased expression (157):
FOS, CCNA2, EGR1, MAFF, ATP6V0A2, CCN2, RGS2, DYNLL1, RPS6KA3, PNP, GEM, COQ10B, LIF, TSC22D2, MCL1, WWTR1, SLC25A32, HBEGF, GLRX2, CHIC2, LMCD1, TMEM33, GLRX, F2RL1, GADD45B,
UCHL3, BAMBI, ELOC, NR4A1, GLRX3, IER3, CDK7, IDH3A, ATF3, STK17A, MARCHF5, MYC, TSLIG2, SNRPB2, MRPL42, PLAU, EEF1E1, AMD1, EGR3, BCL10, SMNDC1, UBE2N, NR4A3, PIGH, CSGALNACT2,
NAMPT, AZIN1, DR1, HIGD1A, KLF10, TACSTD2, LGALSL, MRPL33, PNO1, ODR4, DPM1, EMP1, RIT1, SLC19A2, CTNNAL1, ATP6V1C1, LAMTOR3, EHD4, PPM1D, BACH1, EGR2, PAWR, TFB2M, SGPP1, IL33R,
RND1, ZC3H15, UTP11, GRPEL1, RAB8B, GOLT1B, TRIB1, EIF5, AGO2, B3GNT2, PTS, RFK, WDR48, RPS29, RAB1A, CGRRF1, BHLHE40, NT5C2, ANXA3, NOLC1, FLRT3, PELI1, TPRKB, CCNH, MIR22HG,
PTRH2, C3orf52, CLDND1, TNFAIP3, SLIRP, RBBP8, INHBA, RAB5A, SKIC8, CCDC59, ATP6V1G1, ARPC3, RABGGTB, MOB4, PXDC1, CLDN10, CLINT1, ZNF706, TM4SF1, SH3GLB1, SIK1, ACP1, ALDH1A3, TOP1, MRPL13,
CSF3, RHEBP1, ERG, GLS, MEF2A, UQCRC2, NFKBIE, TJP2, RIOK3, C1D, PPP2CA, DUSP5, BZW2, GNAI3, PDZD8, ACAT1, CCL2, HSPA6, LAPTM5, WWC2, NOC3L, SNAI1, SRPX2, TNFRSF12A, MMD,
METTL9, SAT1, COPS8, THUMPD2, RPS21, HRH2, PPP1R15A

Gene set: BRD-K19829092
